# UBE2E1

Organism: Homo sapiens
Source: CM4AI KOLF21J CRISPRi Gene Perturbation Atlas, Harmonizome

Up-regulated genes (207):
AATF ABCC9 ACP4 AGXT ALDH3B2 AMBP APBB1IP APPL1 APRT AQP3 AQP7 ARHGEF38 ASIC3 BNC1 BRDT BRINP2 BTBD16 BTLA C1orf21 C2orf66 C7orf57 C8G CACNA1H CAMSAP3 CAPN14
CARD18 CASP4 CBLN2 CC2D2B CCDC18 CCDC197 CCR6 CD163 CD5 CDC25B CDC25C CELA2A CFAP157 CFHR3 CIITA CLCA4 COL21A1 COXFA4L2 COXFA4L3 CROCC2 CSAG1 CTSC CXXC5 CYP4F12 DBH
DEFB108B DGAT2L6 DGCR6 DIPK1C DNAH9 DSG3 DSPP DUOXA1 EREG FAM240A FAM90A12 FATE1 FCRL2 FIZ1 FMO2 FOLR1 FRG2C FTO GATA3 GFRAL GOLGA6L4 GPR35 GRAPL H3-5 H3C8
HAGHL HES2 HES7 HSF4 IGSF8 IL19 ITGB2 ITGB7 ITIH2 KCNA2 KCNA5 KCNK3 KIAA1191 KLF2 LOC112694756 LPAR5 LRRC38 LRRC56 LTC4S LURAP1L LYN MAD2L1 MANSC4 METTL9 MILR1
MIXL1 MKKS MKRN3 MOS MROH9 MRPS6 MS4A3 MTOR MUC6 NBPF8 NDP NEUROD1 NIBAN3 NOTUM NR5A1 NRROS NT5DC3 NUTM2A NXPE1 OIT3 OOEP OPRL1 OR4D1 OR52A5 OR56B1
ORM1 OSGIN1 OTOP2 OTUD4 OXGR1 PCDHA7 PCDHB13 PEBP1 PF4V1 PLEKHA7 POLB POU3F2 PRG4 PRH2 PRSS21 PRSS55 PSMB5 PTPN22 PTX3 PYDC1 R3HDML RBM24 RERGL RGPD3 RGS4
RIIAD1 RLBP1 RNASE6 RNASE9 RP1 S100A1 S100A14 SCML4 SDCBP2 SELPLG SEMA3F SFTA2 SIGLEC11 SIGLECL1 SIRPB1 SLC25A31 SLC6A19 SMN1 SNX16 SPACA7 SPDYE9 SPEF2 SPO11 SQOR STX11
SVOP TARS1 TBXA2R TCP11 TDO2 TDRD9 TESPA1 TEX29 TH THTPA TMCO2 TMEM121 TMEM71 TMEM89 TNIP3 TP53I13 TPTE2 TREX2 TRPC7 TSKS TSSK4 UBE2QL1 UBE2W UQCR10 UTP6
VN1R2 VWC2L WBP2NL ZBP1 ZIC4 ZNF316 ZNF569
